Set: CACNA1A-ATN1 Shared Co-Expressed Genes In HD-associated Brain Region PMID29249939
Species: Homo sapiens
Database: Enrichr library HDSigDB Human 2021
Study: PMID:29249939
Set type: gene signatures collected for Huntington's disease research
Resource: https://www.hdinhd.org/

Genes (35):
FOXN3, TPCN1, MCF2L, ZRSR2, RBM15, GGT6, SEPTIN12, PAXIP1, SRGAP2, PRIM1, ATP8B2, VSIG8, KDM4C, CNOT2, ADAMTS5, ARHGEF10L, SUSD6, TSEN54, PAGR1, ZRSR2P1, PLCH2, LIMA1, LRCH1, MKNK2, DGCR8,
LCE1B, MAMDC4, SLC25A34, ALPL, DAB2IP, KLHL3, LCE1E, LCE1F, CLIP1, LCE1C
